Organism: Homo sapiens
Source: Harmonizome dataset Carcinogenome Chemical Perturbation Carcinogenicity Signatures
Set type: small molecule perturbation
Association: gene-small molecule perturbation associations by differential expression of gene following small molecule perturbation
Measurement: gene expression by L1000 assay

Increased expression (32):
CHN1, E2F2, IDE, EPN2, RRS1, DCUN1D4, ANO1, CNPY3, KIF5C, AMDHD2, IKBKE, PSMB8, UBQLN2, HLA-DMA, HDGFL3, PPARG, DYRK3, DIPK1A, DDX42, NUP133, MAPKAPK5, GATA2, FZD7, MOK, KCNK1,
MAP7, JADE2, SLC25A14, RFC5, PRR36, TVP23B, RPS6KA1

Decreased expression (26):
- MRPS2 (mitochondrial ribosomal protein S2)
- LDHD (lactate dehydrogenase D)
- DNM1L (dynamin 1L)
- CCNB2 (cyclin B2)
- CCDC86 (coiled-coil domain containing 86)
- PCCB (propionyl-CoA carboxylase subunit beta)
- IARS2 (isoleucyl-tRNA synthetase 2, mitochondrial)
- RPIA (ribose 5-phosphate isomerase A)
- RBM15B (RNA binding motif protein 15B)
- DCK (deoxycytidine kinase)
- PPP2R3C (protein phosphatase 2 regulatory subunit B''gamma)
- PRPF4 (pre-mRNA splicing tri-snRNP complex factor PRPF4)
- DDIT4 (DNA damage inducible transcript 4)
- CDKN1B (cyclin dependent kinase inhibitor 1B)
- DNMT1 (DNA methyltransferase 1)
- SLC7A5 (solute carrier family 7 member 5)
- RPS5 (ribosomal protein S5)
- HSD17B11 (hydroxysteroid 17-beta dehydrogenase 11)
- FHL2 (four and a half LIM domains 2)
- ABL1 (ABL proto-oncogene 1, non-receptor tyrosine kinase)
- OXA1L (OXA1L mitochondrial inner membrane insertase)
- LAMB1 (laminin subunit beta 1)
- GNAS (GNAS complex locus)
- RGS2 (regulator of G protein signaling 2)
- PGCKA1 (PDCD10 and GCKIII kinases associated 1)
- TM9SF3 (transmembrane 9 superfamily member 3)

Gene list: CRCGN010_HEPG2_24H:L11
phthalamide 2.51 um perturbation at 24 h in HEPG2 (Carcinogenome)
